Silenced gene: PFKFB3
Species: Homo sapiens
Database: CM4AI KOLF21J CRISPRi Gene Perturbation Atlas, Harmonizome

Up-regulated genes (241):
TMEM31, SLC45A2, OR6C6, FAM186A, ONECUT3, MTTP, LILRB3, RBBP6, PARP3, RHCE, LATS2, LHFPL7, SLC22A8, RNF113B, PACRG, ITPR3, MINAR2, IL11RA, PIP, FOLR1, TMEM229B, CCNY, TICAM1, KAZALD1, PTPRH,
CARD18, SLC40A1, ZNF648, HNF4A, C16orf78, ADAMTSL5, PDC, EIF2S3, ANKRD30B, HSPB9, B3GNT3, SPHKAP, LGALS7B, TEKT2, SDC2, RNASE9, CPHXL2, BECN2, OLIG1, ALG10B, NYX, SELE, FETUB, IDI2, CASKIN1,
GALNT11, DDX43, SLC6A7, IZUMO4, MBLAC1, COX4I2, IL6, THEM5, RP1, LIPN, AVP, TTBK1, ZNF17, ZNF24, LY6G6D, PRKCI, PSCA, LRG1, PTGS2, SYT12, PNMA8C, SPACDR, SLC10A6, OR10A6, SDSL,
POU2F3, EFCAB9, LRRTM3, ADAT3, ENTPD3, CCDC154, AKR7L, HES7, MRPL45, RASA4, TBC1D7-LOC100130357, NKPD1, SLC25A11, GIMAP4, DNAAF1, HES2, SBDS, LOC124903233, GRAMD2B, GPR132, ZFP69, CLEC4D, SYNDIG1, SELL, LAPTM5,
PABPN1L, MROH7, WDR38, KLHL10, AIFM3, KLF15, CACNA1S, NOG, P2RX2, ARHGAP33, SMIM22, SPRR2A, SPINK7, NPNT, RBP4, EFCAB3, SVOP, CAMP, WBP2NL, MT1X, HHIPL2, MAPK11, SCGB1A1, USP14, CPA2,
SIX1, CASR, OTP, ASPNAT, PCDHGB4, HK3, LOC114841035, MUCL1, CYP2R1, IL1R2, PCDHA3, GPR63, LDHC, CIST1, FAM167A, NMT1, CCDC83, OLIG3, BRME1, SIRPG, BSND, GUCY2F, TREM1, PADI6, CSAG2,
TOR1A, SEL1L2, B3GNT6, IL40, SSTR1, EPHA5, CPSF4L, ABCD2, ADRA1B, PPP1CA, HAO2, FOXD1, LRRC14, GSG1, TBATA, CSMD3, ABTB1, HLX, PARD3, TPH1, NKX6-1, ZNF547, PLA2G2A, FITM1, CACNA1I,
SACK1A, ADGRA3, ATP1A2, HPGDS, TSSK4, CHTF8, TTLL8, CHN1, SHC2, ADRB1, KCNK15, GID8, CCNB3, CCR8, C20orf204, CES4A, SLC17A3, SLC4A9, FAM90A1, HUS1B, MYBPC3, DNASE2B, SLC22A7, RIPOR3, SLC30A4,
ARPP21, CD93, TMEM132E, C8orf74, MROH5, TNFRSF4, MSX1, HAPSTR2, ZNF670, GYPE, DNM1, GJD3, ZC3H12D, KLHDC8B, RAG2, GPR26, SERPINB13, CHRNB3, NMBR, CALCR, LONRF3, SGCD, C10orf53, VSTM1, OR8G5,
GSPT2, TARS1, HEATR9, CDH5, HORMAD1, SIPA1L3, DDX56, APOA1, ACY3, NELL1, ATOH7, LMOD2, WDR26, NPIPB13, VSTM5, HYCC1
